# Altretamine_SW 1271

Organism: Homo sapiens
Source: Harmonizome dataset Tahoe Therapeutics Tahoe 100M Perturbation Atlas
Set type: drug perturbation
Association: gene-drug perturbation associations by differential expression of gene following drug perturbation
Measurement: gene expression by RNA-seq

Altretamine perturbation in SW 1271 cell line (Tahoe Therapeutics)

Increased expression (100):
- RBM39 (RNA binding motif protein 39)
- HNRNPU (heterogeneous nuclear ribonucleoprotein U)
- TOP2A (DNA topoisomerase II alpha)
- NAMPT (nicotinamide phosphoribosyltransferase)
- ZNF292 (zinc finger protein 292)
- PABPC1 (poly(A) binding protein cytoplasmic 1)
- CHD1 (chromodomain helicase DNA binding protein 1)
- ECT2 (epithelial cell transforming 2)
- ANKRD28 (ankyrin repeat domain 28)
- NPM1 (nucleophosmin 1)
- NUP58 (nucleoporin 58)
- ANLN (anillin, actin binding protein)
- SREK1 (splicing regulatory glutamic acid and lysine rich protein 1)
- TAF1D (TATA-box binding protein associated factor, RNA polymerase I subunit D)
- BIRC3 (baculoviral IAP repeat containing 3)
- HSP90AB1 (heat shock protein 90 alpha family class B member 1)
- CENPF (centromere protein F)
- SPAG9 (sperm associated antigen 9)
- MATR3 (matrin 3)
- YAP1 (Yes1 associated transcriptional regulator)
- WAC (WW domain containing adaptor with coiled-coil)
- HNRNPA2B1 (heterogeneous nuclear ribonucleoprotein A2/B1)
- TRIO (trio Rho guanine nucleotide exchange factor)
- NAV2 (neuron navigator 2)
- EEF2 (eukaryotic translation elongation factor 2)
- TPX2 (TPX2 microtubule nucleation factor)
- NCAPD2 (non-SMC condensin I complex subunit D2)
- CKAP5 (cytoskeleton associated protein 5)
- PUM2 (pumilio RNA binding family member 2)
- MIS18BP1 (MIS18 binding protein 1)
- CD44 (CD44 molecule (IN blood group))
- ATP13A3 (ATPase 13A3)
- RSRC2 (arginine and serine rich coiled-coil 2)
- TENT2 (terminal nucleotidyltransferase 2)
- CCNL1 (cyclin L1)
- UBAC2 (UBA domain containing 2)
- ELL2 (elongation factor for RNA polymerase II 2)
- XPO1 (exportin 1)
- KIF5B (kinesin family member 5B)
- SGO2 (shugoshin 2)
- HSP90AA1 (heat shock protein 90 alpha family class A member 1)
- NGLY1 (N-glycanase 1)
- RBM25 (RNA binding motif protein 25)
- AHCTF1 (AT-hook containing transcription factor 1)
- SEPTIN7 (septin 7)
- PHIP (PHIP subunit of CUL4-Ring ligase complex)
- HNRNPC (heterogeneous nuclear ribonucleoprotein C)
- DHDDS (dehydrodolichyl diphosphate synthase subunit)
- PPP6R3 (protein phosphatase 6 regulatory subunit 3)
- TXNRD1 (thioredoxin reductase 1)
- KIF4A (kinesin family member 4A)
- PDS5B (PDS5 cohesin associated factor B)
- NBAS (NBAS subunit of NRZ tethering complex)
- RNF145 (ring finger protein 145)
- CXCL8 (C-X-C motif chemokine ligand 8)
- YBX3 (Y-box binding protein 3)
- ZFAND6 (zinc finger AN1-type containing 6)
- SET (SET nuclear proto-oncogene)
- ITGB1 (integrin subunit beta 1)
- PDE8A (phosphodiesterase 8A)
- CDK5RAP2 (CDK5 regulatory subunit associated protein 2)
- SETD5 (SET domain containing 5)
- RABGAP1 (RAB GTPase activating protein 1)
- ABL1 (ABL proto-oncogene 1, non-receptor tyrosine kinase)
- MKI67 (marker of proliferation Ki-67)
- PSMD14 (proteasome 26S subunit, non-ATPase 14)
- NCOR1 (nuclear receptor corepressor 1)
- FAM13A (family with sequence similarity 13 member A)
- GOLGA4 (golgin A4)
- CLTC (clathrin heavy chain)
- TBC1D5 (TBC1 domain family member 5)
- KTN1 (kinectin 1)
- WDR45B (WD repeat domain 45B)
- BUB1 (BUB1 mitotic checkpoint serine/threonine kinase)
- ANKRD36C (ankyrin repeat domain 36C)
- PRKDC (protein kinase, DNA-activated, catalytic subunit)
- RAB6A (RAB6A, member RAS oncogene family)
- SMC4 (structural maintenance of chromosomes 4)
- CDK17 (cyclin dependent kinase 17)
- KIAA1958 (KIAA1958)
- DERA (deoxyribose-phosphate aldolase)
- MYH9 (myosin heavy chain 9)
- TOP2B (DNA topoisomerase II beta)
- CEP295 (centrosomal protein 295)
- SLC2A3 (solute carrier family 2 member 3)
- REV3L (REV3 like, DNA directed polymerase zeta catalytic subunit)
- LCORL (ligand dependent nuclear receptor corepressor like)
- HILPDA (hypoxia inducible lipid droplet associated)
- RBM26 (RNA binding motif protein 26)
- WDR43 (WD repeat domain 43)
- ECPAS (Ecm29 proteasome adaptor and scaffold)
- ITCH (itchy E3 ubiquitin protein ligase)
- HJURP (Holliday junction recognition protein)
- DYNC1H1 (dynein cytoplasmic 1 heavy chain 1)
- HBS1L (HBS1 like translational GTPase)
- TMEM245 (transmembrane protein 245)
- ASPM (assembly factor for spindle microtubules)
- OGA (O-GlcNAcase)
- AKAP9 (A-kinase anchoring protein 9)
- ATP11B (ATPase phospholipid transporting 11B (putative))

Decreased expression (100):
GAPDH HMGA2 TPT1 ZSWIM6 INTS6 PLOD2 KCNMA1 ZBTB20 PRKCA AHNAK FNDC3B TMSB10 N4BP2L2 IGFBP3 ANGPTL4 ATM CD55 SERPINE2 PRR16 PCED1B SLC25A37 ERRFI1 RAI14 DST PMEPA1
BICD1 MTHFD1L RABGEF1 TANC2 AEBP2 IL1RAP PURA SLC38A2 ATXN1 DPYD RPLP1 CDH4 MBD5 MACF1 RPS6KA2 SH3KBP1 PODXL FMN1 SVIL ATG7 RNF213 PLEK2 STXBP5 NDRG1 DLGAP4
EGR1 FMNL2 TRPC1 CEMIP2 KLF3 PCNX4 GNAS BMPR2 CALM1 ELOF1 IGF2 COL5A1 DOCK5 HSPA5 RPL35A HSP90B1 EGFR ABR SIK2 EXT1 TVP23C-CDRT4 MAP1B MBNL2 ASPH SASH1
PALM2AKAP2 EFNA5 TPI1 SPOCK1 RPL15 ERO1A FSCN1 LOC112694756 NLK FAM177A1 THBS1 TUT7 WNT2B RPL30 SETX UGGT2 CLIP1 FLNB FER RPS17 HLA-C FARP1 SMIM14 BRIP1 SEMA3C
